Organism: Homo sapiens
Source: Harmonizome dataset LINCS L1000 CMAP CRISPR Knockout Consensus Signatures
Set type: gene perturbation
Association: gene-gene associations by differential expression of gene A following perturbation of gene B
Measurement: gene expression by L1000 assay

Increased expression (249):
SERPINB2 HSPA1A PEG10 KYNU FTH1 SRC KRT14 AKR1B10 COG7 TM4SF1 MMP7 CXCL10 KRT7 TIMM22 FN1 FGG HMOX1 ZNF91 MEIS2 IPO13 GSDME KMO CCL20 MAGEA3 LPAR6
TFPI2 ROBO1 NVL IL32 BCHE MVP GARS1 HSPB1 AMIGO2 SQSTM1 VNN1 DEPP1 VTCN1 WT1 H2AC6 HMGCS1 TYMP GNA11 PLOD2 PRAME IFI16 TLR4 CP RRAGD LY96
CDKN1A SLC1A1 ARHGEF18 TIPARP VGLL4 COL4A5 KRT15 NUPR1 GPNMB CTSA GADD45A SH3TC1 ACTN1 TBC1D8 SHB HS2ST1 PFN2 ELK3 CRYBG1 NUDT9 GSTM3 TNFSF10 PLAAT4 HOMER3 GALNT14
SULT1A1 ARL8B RIN2 LAMB3 DMXL2 ITGAV AKAP12 DPYD SLC7A7 BRD4 GCNT3 IL1RN DNAJB2 AKAP8L FGB PDE10A APOB IGSF3 MT1G ADA GEM LAMB1 SPOCK1 SNAI2 APOD
ACP3 EYA1 HDAC9 YBX3 CAMK2N1 NPAS2 H2BC12 GBP2 PPP1R3C HSPH1 JAG1 TCIRG1 RABEP2 MINK1 RRAD PLEKHM1 NFKBIB INPP4B NR0B1 INAVA PBXIP1 CXCL9 PLCB1 GNG11 SVIL
TNFRSF1A COPS7A TNFSF4 EXT1 NEAT1 COL9A2 TAX1BP3 COL7A1 AKR1C3 IGFBP1 CADM1 PAEP ADAMTS1 DENND2B RCBTB2 GRINA AKR1C2 MBNL2 ALDH1A3 AMDHD2 UPP1 USP3 CRP RAB29 PLXNB2
LAMC2 AFP MLPH CLEC2B ITGA3 ACSL3 B4GALT5 GPRC5A SULT1C2 MITF TNFAIP3 PLA1A AKR1B1 KRT5 PFKM PYGB SDCBP TRIB1 H1-2 G6PD CSRP1 RIPK4 SGCE LDOC1 PKD1P1
COL4A6 IGFBP2 AGRN SPSB1 TXNRD1 ATP6V0C AKR1C1 TMEM51 GULP1 SLC7A8 SH3GLB1 GABARAPL1 FAM110B EVC PPP1R1A LGALS3BP LYST GLS PARP12 SLC12A8 OPN3 SNX7 LIMK2 AIM2 ERBB4
ST3GAL6 PMEPA1 G0S2 PEG3 EFNA1 FAM114A1 BASP1 SP100 FOSL2 PPP1R15A FADS3 TRIB3 HTRA1 SMG7 PRSS21 UPF2 CYP1B1 DNAJB1 NFIC PIK3CD PDZK1IP1 TUBA1A CRYAB OPTN NPY
BAD ABAT SCN3A ZFP36L1 SCGB2A1 TSPAN8 FNDC3B EPHX1 CXCL11 MEIS1 DRAM1 ETHE1 CD9 ISG20 IFI44 NPC1 LPIN1 SOAT1 PANK2 SLC25A16 SH3BGRL ZGPAT INTS8 NAA16

Decreased expression (249):
HERPUD1, PRDX2, MAP7, NFATC3, FIS1, BMP4, SCD5, OPHN1, CA2, CXCL14, HBB, ADIRF, PTPRN2, TFF3, OLFM1, CDCA4, IMPA2, APOLD1, GRIA2, TMSB15A, AQP1, TGFBR2, ANOS1, GALNT12, S100P,
HOPX, EPCAM, TCTA, SCAMP1, ATP8A1, FGFR3, PTCH1, ENPP2, CIT, SPINK4, UGCG, RPA3, ESRP1, MAT2A, PCSK1, GPR37, PLK1, KLK6, RGS1, AGTR1, EGR2, KRT20, CEMIP, TMEM38B, RCN2,
OIP5, CCNA2, TCTN2, PBK, PXMP2, SYT1, CEACAM5, DEPDC1, TYROBP, KIF20A, ENPP4, LSM5, EGR3, PCSK6, NTRK2, CLDND1, XYLT1, GATM, CYP1A2, LAMP5, TFDP1, LRRN3, HIGD1A, BUB1, MUC2,
NR4A2, SGPP1, PRIM1, CDS1, RASA4, CKS2, CXADR, TUBGCP4, ADCY3, PSAT1, NR1D2, NTS, CASP2, VSNL1, KRT1, SLC5A6, RCAN1, PRKDC, CPA3, BIRC5, BMP7, B3GNT2, SORD, AKAP7, MAP2K6,
CES3, CXCL12, TMT1A, ADGRF5, FA2H, PSMD4, RBBP4, GPA33, POLE2, SNRPD1, NEK2, TNFAIP6, SPC25, NDUFB6, RNFT1, SLC27A2, EML4, MAD2L1, HADHA, SELENBP1, FAR2, DDX21, BANK1, MSLN, CD302,
BEX1, XK, MAB21L2, TPGS2, ITGA6, NPY1R, TOB1, CHAC1, ARL6IP1, FMO2, CYP2J2, SCD, CANX, FBXO11, DCTN4, TMEM176B, COXFA4, TUBB4B, SMC2, ATP2C2, CBR3, BAG1, MARCHF3, NRN1, TXN,
ALDH5A1, PTBP3, CH25H, LMAN1, PMP2, CLC, DLGAP5, FCER1A, POSTN, SKIC8, NUBPL, CCL14, HMGB3, BDNF, ATP5IF1, TUBB3, TBCA, NEIL3, TESC, HSDL2, SLC6A3, COL14A1, EPB41L4B, PIGC, NUDT21,
SET, ZNF652, UBE2S, GPM6B, LANCL1, COX5A, SLC25A5, CARTPT, CD36, GLO1, CENPX, RHOA, DMAC2L, EXOC5, RPL35, DCLK1, KRCC1, DKK1, SLC1A5, B3GNT1, GALNT3, PPA2, AK1, PIGP, CYFIP2,
DLAT, PTPRZ1, GINS2, KIF20B, SMC1A, RBM3, RFC5, FERMT1, UNG, EXPH5, ATP8B1, HOXC6, COBL, GOLGA8H, CLCA1, RGS5, UGT8, AQP4, SRSF1, DNAJB9, ALG5, PER2, GPM6A, ASF1B, TPBG,
APLNR, GPSM2, PTMA, ZNF552, SPARC, ADAM28, SUMO3, PCYOX1, SPINK5, COX7B, ARL5A, CDC6, SAMM50, PRKD3, CDH1, HDAC6, C1orf56, KPNA2, CLU, CTNNA2, CEP43, ARHGAP19, METTL5, ZNF551

Set: CCL4
chemokine (C-C motif) ligand 4. The protein encoded by this gene is a mitogen-inducible monokine and is one of the major HIV-suppressive factors produced by CD8+ T-cells. The encoded protein is secreted and has chemokinetic and inflammatory functions. [provided by RefSeq, Dec 2012] (NCBI Entrez Gene Database, 6351)
Link: https://ncbi.nlm.nih.gov/gene/6351
